Perturbed factor: TET3 (DataSet_03_273)
Species: Homo sapiens
Database: KnockTF
Method: differential expression after knockdown or knockout of a transcription factor or cofactor; direction is not given

Most changed genes, in the source's order (500):
CLDN16, ACTG2, SHISA3, A2M, FLT1, SLC5A9, NNAT, IL13RA2, HLA-DRA, TCL1B, NFIA, ZNF486, GRPR, NRN1, ZNF826P, LYVE1, VTRNA1-1, SCG3, P3H2, TNMD, DUSP6, STAG3L4, KCNRG, DPPA3, PCDHB3,
TRIM22, PLXDC2, RAB25, ETS1, MYB, NFIB, SULT1C4, TRIM13, GYPC, SNORA14A, H2AC4, ZNF257, CDX4, ABCA1, PLCL2, LRRTM3, SYNPO2, RPL39L, SLC16A2, GRB14, EHHADH, FLI1, ANXA3, BAG2, EDNRB,
SLC38A5, PARP8, HTR1D, FRZB, TMEM106C, SPOCK1, GPM6A, DDAH1, LHX2, LIN7A, GLT8D2, SNORD45B, SPATS2L, LAMA2, ADAMTS20, TSPYL5, OPN3, CMKLR2, GUSB, HPGD, SCG5, ARHGEF12, GAP43, OLIG3, BHLHE40,
CRYBB1, OC90, EPHA3, NDUFB3, ZNF385D, PTPRM, ITGB8, PTPRU, RHOF, SNORD54, CAMK2D, TYRO3, CCND1, LRRC39, PCDHB17P, CHAC1, PDE3A, RBAK, BNC2, DPP4, PBX2, THBS1, SNORD116-21, LOX, SPINK1,
KBTBD7, KIF1A, SNORD45C, GPR50, HYLS1, MME, NLRP4, KCTD7, ITGA5, HLA-DPB1, PDZD4, ENTREP1, MPPED2, DNAJC12, GNG11, ATP8A2, MEIS2, NRSN2, MAPRE3, GSTM3, BARD1, MAP2, EDIL3, PCDH18, TRIM60,
SGMS2, TLCD5, CP, ARHGEF35, FKBP7, DRAP1, DUSP10, WWC3, SDC2, RABGEF1, GLIPR1, CCL26, PFKFB3, ATP6V1G2, BHLHE41, OR5P2, MPP1, CDKN1B, AIG1, H2BC18, OLFML3, RWDD2B, NRK, THYN1, LXN,
SNX10, IFITM1, TLN2, OR2A9P, ASL, RNF25, DHRS11, TET3, RXRG, ROMO1, SLC9A7, TNFAIP6, DDIT4, MATCAP2, LMO3, SNORD104, CPXM1, RNLS, ESRP1, SPINT1, CFAP95, HLA-DQB1, LANCL1, PLLP, PFKFB4,
OR5P3, C1S, FIGN, CHN1, ZNF442, KCND2, CCNB2, MAP2K5, SPIN4, SNORA69, GRAMD1B, CNKSR1, ZNF682, PARVA, CYP2C18, SNORD109B, ZNF90, SPC25, CASP8, SBDS, CRCP, RNASEH2B, ZNF737, ZNF69, C12orf57,
USP18, VAMP2, ZNF578, MEF2C, RIMS2, ACBD7, ALCAM, FOLR1, SNORD36B, ZNF93, LRRN3, PAK3, VGLL3, SNORD59B, GULP1, ANKS6, NRXN3, KLF7, RIC3, PDE4B, NNT, PRORSD1P, MAL2, SNX1, FREM2,
ELAPOR1, STAMBPL1, SLC25A38, DPYSL5, PLCD1, ENPP2, NRIP1, PARM1, MANSC1, DDX25, EFNA3, SEMA5A, ASB1, NMI, LOC100128288, UGT8, CLEC4D, MRPL46, SLC22A3, CIB2, HLA-DMA, SNORD116-11, ANKRD12, KAT2B, LRFN5,
CCNDBP1, H2BC21, SEMG1, SPMIP5, PCDH7, U2AF1L4, TCF7L1, SMAD3, CLK1, GNG3, PYROXD1, TSLIG2, OLFM2, GABRE, LRRC17, SERPINE1, DAB2, GRHPR, SRF, DNALI1, SNORD115-5, SNORD116-23, TFPT, RRBP1, SGK3,
CABLES1, PIWIL1, PUS10, SLC6A9, CRTC3, PPIL3, SH3GL1, CEP290, EPHA7, CALB1, DMXL2, TNIK, TPM2, MAP4K4, CHRNA5, CADM1, H2AC12, SP140L, ARHGEF9, TGFBR2, SLC44A3, ARHGDIB, GOLGA4, RTP1, SEMA4A,
BOK, ATP7A, H2AC15, KCNA6, H3C10, PDPN, TBX5, BNIP3, ZP3, TGFBRAP1, EPB41L4A, SLC16A9, APH1B, FKBP8, TPST1, TYW1, ADM, HNRNPA2B1, MIGA1, GLRA2, CRABP1, ZNF528, NCK2, EPCAM, PARP14,
RNF26, TKFC, FRAS1, OR2L8, CLEC6A, TBX10, PMFBP1, AASS, MMP16, CCDC124, COL18A1, NEDD4, SLC4A5, TERC, SATB2, H4C4, EMB, SAT1, HIPK2, HAND1, HESX1, ELAVL2, IL6ST, TRAF3IP2, PTGR3,
SOHLH2, MGST3, PPP1R16B, TMPRSS11E, MALAT1, NLGN1, SCRN3, TARS3, APOE, DNM3, ASS1, CDH6, SMPDL3B, PABPC1L, SERTAD4, CLPB, ICA1L, NOSIP, PRNP, LCMT2, TMEM201, PEAK1, ACAD8, OR2B6, PLIN2,
ARHGEF5, NIBAN1, PIGX, STRA6, IFRD1, LRCH1, MEGF10, DHRS2, RBMS2, MTHFS, HMGCS1, TNFRSF11A, SNORD61, SELENOM, CPSF7, CCS, CARMIL1, SNORD21, HJURP, CARD6, COX6C, GAGE1, NLRP11, ADCYAP1R1, LACTB,
SNORA29, SHTN1, STMN2, KIAA2013, PROCR, KLHL24, HTR7, PKIA, DPY19L2P2, GET4, MEIS3P1, ARHGAP42, HMGN5, ITPR2, SATB1, NR4A2, ZNF492, NGDN, CPXM2, WDR76, DHRS7, FAM171A2, ZIC2, TBL1X, TM4SF18,
MRPS33, FGF12, RYR3, STK32A, THRA, IL17RD, BTBD8, PSME2, SCP2, KSR1, BBLN, CR1L, ZNF248, MFAP3L, PC, CHST10, SLC6A6, ST3GAL3, GFUS, ATRX, GCLM, ACVR1, ASCL1, JUN, BAHD1,
PEG10, EPHA4, ENOX1, CCNA1, SCLY, PTN, ZNF721, ZNF267, VPS18, CPS1, OIP5, CCDC126, HLA-DRB1, SUMO1P3, GLRA4, DACT2, CCND2, RPUSD2, ATN1, ZNF506, MAGI2, TMX4, FOXP4, RAC1, FST,
SDHD, HLA-DQA1, PM20D2, FERMT1, RBMS3, DNAH11, GREB1L, TMEM216, TMEM126A, CFAP68, TMEM87B, PCSK6, DHCR7, ST6GAL1, RIPK1, NUP210, TMSB4X, BIN1, TDRD5, NRG4, RAB35, LSM3, SPATA20, FAM27E5, KDM4D
